BRD-K29211776
Homo sapiens, Harmonizome dataset LINCS L1000 CMAP Chemical Perturbation Consensus Signatures

Set type: small molecule perturbation
Association: gene-small molecule associations by differential expression of gene following small molecule perturbation
Measurement: gene expression by L1000 assay

Increased expression (28):
MNAT1, MAN2B1, P4HA2, TMEM156, ALCAM, CA12, TPSAB1, PLA2G15, KIF17, KIF26B, CD40, SLC75A1, ABCA4, TAS2R3, LYZL6, CHRNG, HCN4, SPATA31F2P, LUC7L3, FTSJ3, BLK, DAB2, IFNW1, CUBN, SUV39H1,
CNKSR1, CXCL9, PXDC1

Decreased expression (41):
- HACD3 (3-hydroxyacyl-CoA dehydratase 3)
- TARBP1 (tRNA guanosine 2 -O-methyltransferase TARBP1)
- PSME1 (proteasome activator subunit 1)
- STAT3 (signal transducer and activator of transcription 3)
- SCD (stearoyl-CoA desaturase)
- FADS1 (fatty acid desaturase 1)
- SREBF1 (sterol regulatory element binding transcription factor 1)
- INSIG1 (insulin induced gene 1)
- LDLR (low density lipoprotein receptor)
- IFITM3 (interferon induced transmembrane protein 3)
- HSD17B7 (hydroxysteroid 17-beta dehydrogenase 7)
- TCEA2 (transcription elongation factor A2)
- ARHGEF9 (Cdc42 guanine nucleotide exchange factor 9)
- DHCR7 (7-dehydrocholesterol reductase)
- RIMS1 (regulating synaptic membrane exocytosis 1)
- PRKAR2B (protein kinase cAMP-dependent type II regulatory subunit beta)
- AACS (acetoacetyl-CoA synthetase)
- RAPSN (receptor associated protein of the synapse)
- AGPAT4 (1-acylglycerol-3-phosphate O-acyltransferase 4)
- KLHL27 (kelch like family member 27)
- ZNF202 (zinc finger protein 202)
- MAPK14 (mitogen-activated protein kinase 14)
- SIX6 (SIX homeobox 6)
- TLR5 (toll like receptor 5)
- IFITM1 (interferon induced transmembrane protein 1)
- INPP5B (inositol polyphosphate-5-phosphatase B)
- PPT2 (palmitoyl-protein thioesterase 2)
- ADIPOR2 (adiponectin receptor 2)
- NKAPD1 (NKAP domain containing 1)
- CACNB2 (calcium voltage-gated channel auxiliary subunit beta 2)
- ITSN1 (intersectin 1)
- PNRC1 (proline rich nuclear receptor coactivator 1)
- THBS4 (thrombospondin 4)
- RASA2 (RAS p21 protein activator 2)
- ZNF271P (zinc finger protein 271, pseudogene)
- FBXW11 (F-box and WD repeat domain containing 11)
- ENSA (endosulfine alpha)
- PSORS1C2 (psoriasis susceptibility 1 candidate 2)
- SLC11A1 (solute carrier family 11 member 1)
- BCL2L2 (BCL2 like 2)
- MATN3 (matrilin 3)
